Organism: Rattus norvegicus
Source: Enrichr library DrugMatrix
Set type: genes differentially expressed in rat or human cells and tissues after a compound
Resource: https://ntp.niehs.nih.gov/drugmatrix/

Up-regulated or higher (379):
Abhd8, Acaa1b, Acadvl, Acat1, Acp2, Acsl4, Acsm2, Acta2, Acyp1, Add3, Adora3, Adprs, Adss2, Auh, Agxt2, Aif1, Aifm1, Akr1b1, Akr7a3, Alb, Aldh3a2, Anapc15, Anxa1, Apoe, Arl1,
Arpc1a, Atp1b1, Atp5f1a, Atp5pb, Atp6v0e2, Atp6v1c1, Babam2, Bag3, Baz1b, Bcap31, Bdh2, Bend5, Bhlhe41, Bkgd, Bmp4, Bok, Bola1, Bsg, Btf3, Bud31, C13h1orf116, C1galt1c1, C1h11orf58, Calb1, Calm3,
Calml4, Capg, Cavin3, Ccl2, Cdc42, Cdc50a, Cdkn1c, Cebpa, Cebpg, Chchd3, Chd1l, Chmp5, Chordc1, Chrnb3, Churc1, Ciao2b, Ciapin1, Clcnka, Cltrn, Cmbl, Cnn3, Col18a1, Col6a3, Commd5, Comt,
Cox17, Cox18, Cp, Cr1l, Crb3, Crtap, Cryab, Cryz, Cstb, Ctdsp1, Ctsf, Ctsh, Cwc25, Cx3cl1, Cxxc5, Cyp2c11, Dars1, Dcn, Ddc, Decr1, Dio1, Dmac2, Dnaja2, Dus1l, Dync1i2,
Dync1li2, Eef1b2, Ehd4, Eif4a1, Eif5, Elovl1, Emc2, Enpep, Epcam, Ephx1, Eps8, F3, Fam111a, Fars2, Fbln5, Fbxo11, Fbxo9, Fcgrt, Fmc1, Ftcd, Fth1, Fuom, Furin, G0s2, G3bp2,
Gadd45gip1, Gal, Galnt11, Gbe1, Gc, Gclm, Gk, Glb1, Glod5, Glul, Glyr1, Gnai1, Gnb1, Gng13, Gnpnat1, Gnptg, Grhpr, Grn, Grpel1, Grpel2, Gsr, Gsta3, Gstp1, Gucy1b2, Hadhb,
Hao2, Hddc3, Herpud1, Hibadh, Hprt1, Hspa5, Hspa8, Iah1, Igfbp3, Il5, Inmt, Ipo7, Irf7, Isca2, Isg20l1, Isyna1, Itpa, Klf9, Kmo, Lama1, Lamb1, Lamtor1, Lamtor4, Lgals3bp, Lmbrd1,
Lmcd1, LOC120101643, LOC302085, LOC366772, Lrpap1, Lsm5, Ltap1, Lypla2, Maf, Maged2, Man2c1, Manf, Mat2b, Mbtps1, Mcrip2, Med25, Memo1, Mfge8, Mgat4b, Mgp, Minpp1, Mllt6, Mogs, Mpc1, Mpdu1,
Mrfap1, Mrpl32, Mrpl41, Mrpl50, Mrps24, Mrps33, Mrps35, Mtarc2, Mterf4, Nat8f3, Naxe, Ncbp1, Ndufa3, Ndufa5, Ndufb11, Ndufb2, Ndufb5, Ndufb7, Ndufb8, Ndufs2, Ndufv2, Nfe2l2, Nlgn2, Nme2, Nomo1,
Nprl2, Nr1h3, Nr1h4, Nudt7, Oaf, Osbpl9, Pabir1, Pacc1, Pah, Palm2akap2, Park7, Parp16, Paxx, Pbld1, Pcbp1, Pcca, Pccb, Pck1, Pdcd6, Pdcd6ip, Pdia3, Pgcka1, Pkp4, Pnpt1, Podxl,
Pofut2, Pop7, Ppcs, Ppie, Ppig, Ppp1r1b, Ppp2cb, Prelid1, Prkag1, Prodh2, Psma4, Psma5, Psmd13, Psmd6, Psme1, PTHR1, Pyroxd2, Rarres2, Rbbp7, Rbis, Rbm39, Rbp1, Rdh16, RGD1564906, RGD1565889,
Rheb, Rhoc, Ripk4, Rnf181, Rpl12, Rpl39, Rps17, Rps20, Rps5, S100a4, Samm50, Sar1b, Sarnp, Sc5d, Scnm1, Selenof, Selenoh, Selenop, Sephs2, Septin9, Sert1, Sertad1, Sesn1, Sft2d1, Sirt7,
Slc22a1, Slc22a12, Slc25a10, Slc25a4, Slc25a45, Slc30a9, Slc31a2, Slc35b3, Slc37a4, Slc3a1, Slc3a2, Slc4a4, Slc6a8, Slc7a12, Slc7a7, Slco1a8, Slco2b1, Slco4a1, Smc3, Snw1, Snx5, Sod1, Sparc, Spon1, Spp2,
Sptbn1, Src, Srsf5, Ssna1, St3gal6, Stx7, Dst, Swi5, Tacr1, Tacstd2, Taldo1, Tbca, Tcp1, Tepsin, Terf2ip, Tff3, Tgm2, Thap4, Timm10, Timm17a, Timm8a1, Tmed7, Tmem11, Tmem150a, Tmem183a,
Tmem256, Tmlhe, Tmpo, Tmt1a, Tnc, Tns1, Tpd52l2, Tpm2, Trap1, Trappc6a, Trappc8, Trir, Tst, Txn1, Ube2f, Ugdh, UGT1A6, Uqcrc2, Uqcrh, Urah, Usp21, Usp7, Vps25, Vps29, Washc3,
Wbp2, Wdr83os, Wfdc2, Zfp36l1

Down-regulated or lower (221):
Aadat, Abhd14b, Acaa2, Acadl, Acadm, Acox1, Acy1, Adamtsl4, Adi1, Ahcy, Ak3, Akr1a1, Alas2, Anapc5, Ankrd37, Anpep, Anxa5, Arf5, Arl2bp, Atp5f1d, Atp5mc1, Atp5mc2, Atp5po, Atp6v1c2, Atrnl1,
Banf1, Bckdhb, Bckdk, Bmal1, Bnip3l, Bri3, Bzw1, Ca2, Canx, Ccn2, Ccng1, Cd63, Cd74, Cela1, Cfl1, Cib1, Clpx, Clta, Cnot10, Coa5, Cops4, Cops9, Cox7b, Cpeb4, Cpt1a,
Ctbp1, Cth, Cyb5a, Cycs, Cyp4a8, Dcxr, Defb1, Depp1, Dmgdh, Dnpep, Dock8, Dpp4, Echdc2, Echs1, Eci3, Eef2, Egf, Emc10, Ermp1, Espn, Ethe1, Etnk1, Ezr, Faap24, Fahd2a,
Fmo3, Folr1, G6pc1, Gabarap, Gadd45a, Gamt, Gatm, Gclc, Glmp, Got2, Gpm6a, Gpx3, Hadh, Hdac6, Hipk1, Hnmt, Hrk, Hsbp1, Hsd11b2, Igfbp5, Immt, Ipmk, Kcna2, Khk, Klk1b3,
Pnp, Lamp1, Lamtor3, Larp4b, Ldhal1, Ldhb, LOC103690178, LOC690109, Lrp2, Lsm14a, Marchf6, Med20, Mif, Mims1, Mmp2, Mrpl16, Msrb1, Mtch2, Myh9, Ndrg1, Ndufa10l1, Ndufs7, Nek7, Nit2, Nlrp6,
Notch2, Npm1, Nptxr, Odc1, P4hb, Pacsin2, Pan3, Papss1, Pcyt1a, Perp, Pgam1, Pgk1, Phf3, Plac8, Pllp, Polr2c, Popdc2, Ppp1ca, Ppp1cb, Ppp1cc, Prdx2, Prph, Prrc2b, Prxl2b, Ptger3,
Ptpa, Ptpn23, Pts, Rab17, Rab29, Rab5if, Rack1, Rdm1, Ren, Rexo4, RGD1561181, Rin2, Rnf19a, Rnf5, Rpl10, Rpl10a, Rpl6, Rps11, Rps15, Rps19, Rps8, Rpsa, Rrp7a, RT1-Da, Scoc,
Scrn2, Sdhb, Sdhd, Selenbp1, Selenow, Slc22a18, Slc25a3, Slc25a30, Slc38a2, Slc48a1, Slc6a18, Slpi, Smim7, Snx3, Sostdc1, Spp1, Srsf11, Stmp1, Stt3b, Sult1c2a, Tbc1d14, Thada, Tln1, Tmed10, Tmed2,
Tmem14c, Tmem218, Tnfsf12, Tob2, Tpcn1, Tprg1l, Tpt1, Trappc2, Trim28, Tspan3, Tyrobp, Ube2b, Ubqln4, Umod, Upb1, Vdac2, Vps51, Xpo1, Ybx3, Zdhhc16, Zfyve21

Gene list: Methotrexate-0.3 mg/kg in Corn Oil-Rat-Kidney-1d
